Organism: Homo sapiens
Source: Harmonizome dataset CMAP Signatures of Differentially Expressed Genes for Small Molecules
Set type: small molecule perturbation
Association: gene-small molecule associations by differential expression of gene following small molecule perturbation
Measurement: gene expression by microarray

Increased expression (100):
PLK4, EPHX2, IQCK, IRF4, U2AF2, PLAC4, L3MBTL1, NUP214, PCDH12, RHBG, NR2E3, B9D2, ZNF236, NTRK2, CCDC57, LMO3, RANBP3, POFUT1, RBM5, VHL, OPRPN, SPACA9, CCDC181, FAM120C, RHEB,
ACP3, MRC2, RAB6B, DLGAP4, MXRA5, MUL1, CD1A, AKAP8L, PTGDS, MVB12B, RND1, SLC25A37, IGFBP5, EFNA3, DUSP9, EXPH5, DOK1, KCNA5, PARP11, MPO, DEPDC5, SNCAIP, SLC35D1, ZSCAN18, ID4,
KCNMB1, SPTBN2, LAMB4, CAMK2G, ZNF510, MADCAM1, ATN1, PTGDR2, TRO, NREP, COLEC11, MYCN, CACNG5, GLRA2, SLC17A6, ERCC2, TGFB2, BRF1, TESMIN, CFHR4, BUB1, CAMK4, PYY2, MIR9-1HG, BARX2,
KRT31, USH1C, COX6A2, USP22, APOE, EYA3, HTR1F, COL3A1, MAOB, CFP, CATSPERB, MBD2, PHLDB1, PLAT, OAS3, PLCD1, KRT19P2, ANG, ZZEF1, FAXDC2, ADRA1B, SLC44A1, DPY19L1P1, C10orf95, SPRR1B

Decreased expression (97):
- LAMB3 (laminin subunit beta 3)
- TMEM121 (transmembrane protein 121)
- ROM1 (retinal outer segment membrane protein 1)
- LZTR1 (leucine zipper like post translational regulator 1)
- FRK (fyn related Src family tyrosine kinase)
- TGFB1I1 (transforming growth factor beta 1 induced transcript 1)
- CGA (glycoprotein hormones, alpha polypeptide)
- GPATCH3 (G-patch domain containing 3)
- AHDC1 (AT-hook DNA binding motif containing 1)
- SYCP2 (synaptonemal complex protein 2)
- MRM1 (mitochondrial rRNA methyltransferase 1)
- RAC3 (Rac family small GTPase 3)
- KLF11 (KLF transcription factor 11)
- CILK1 (ciliogenesis associated kinase 1)
- SPAG4 (sperm associated antigen 4)
- CCP110 (centriolar coiled-coil protein 110)
- BTF3P12 (basic transcription factor 3 pseudogene 12)
- IGSF1 (immunoglobulin superfamily member 1)
- BRPF1 (bromodomain and PHD finger containing 1)
- WLS (Wnt ligand secretion mediator)
- C11orf68 (chromosome 11 open reading frame 68)
- USP19 (ubiquitin specific peptidase 19)
- ARHGEF16 (Rho guanine nucleotide exchange factor 16)
- LCP1 (lymphocyte cytosolic protein 1)
- LYPLA2P1 (LYPLA2 pseudogene 1)
- IRF7 (interferon regulatory factor 7)
- RAD54L2 (RAD54 like 2)
- NR1H2 (nuclear receptor subfamily 1 group H member 2)
- HOOK1 (hook microtubule tethering protein 1)
- PPT2 (palmitoyl-protein thioesterase 2)
- SLC26A2 (solute carrier family 26 member 2)
- BAHCC1 (BAH domain and coiled-coil containing 1)
- RAB33B (RAB33B, member RAS oncogene family)
- SIX1 (SIX homeobox 1)
- ATP8B2 (ATPase phospholipid transporting 8B2)
- ZNF219 (zinc finger protein 219)
- PRELID3A (PRELI domain containing 3A)
- GPX2 (glutathione peroxidase 2)
- SHARPIN (SHANK associated RH domain interactor)
- USP20 (ubiquitin specific peptidase 20)
- MAP1S (microtubule associated protein 1S)
- GUSBP3 (GUSB pseudogene 3)
- ATP13A2 (ATPase cation transporting 13A2)
- SP1 (Sp1 transcription factor)
- UAP1L1 (UDP-N-acetylglucosamine pyrophosphorylase 1 like 1)
- CAPG (capping actin protein, gelsolin like)
- STAG3L4 (STAG3 cohesin complex component like 4 (pseudogene))
- TRPV1 (transient receptor potential cation channel subfamily V member 1)
- COCH (cochlin)
- PELI1 (pellino E3 ubiquitin protein ligase 1)
- SULT2B1 (sulfotransferase family 2B member 1)
- HIVEP3 (HIVEP zinc finger 3)
- IPO8 (importin 8)
- B3GALT4 (beta-1,3-galactosyltransferase 4)
- NBEAL2 (neurobeachin like 2)
- TFAP4 (transcription factor AP-4)
- MRPS18C (mitochondrial ribosomal protein S18C)
- MAGEA6 (MAGE family member A6)
- WDR18 (WD repeat domain 18)
- TRAPPC14 (trafficking protein particle complex subunit 14)
- RPL10L (ribosomal protein L10 like)
- SOX3 (SRY-box transcription factor 3)
- PADI1 (peptidyl arginine deiminase 1)
- FLJ11710
- CCDC68 (coiled-coil domain containing 68)
- ZNF668 (zinc finger protein 668)
- XRCC2 (X-ray repair cross complementing 2)
- GADD45G (growth arrest and DNA damage inducible gamma)
- EGR3 (early growth response 3)
- HSD17B1 (hydroxysteroid 17-beta dehydrogenase 1)
- TMEM120B (transmembrane protein 120B)
- ANKFY1 (ankyrin repeat and FYVE domain containing 1)
- FBXL7 (F-box and leucine rich repeat protein 7)
- AFF4 (ALF transcription elongation factor 4)
- WDR4 (WDR4 tRNA N7-guanosine methyltransferase non-catalytic subunit)
- ZNF492 (zinc finger protein 492)
- ZNF16 (zinc finger protein 16)
- TEAD3 (TEA domain transcription factor 3)
- GINS4 (GINS complex subunit 4)
- SCMH1 (Scm polycomb group protein homolog 1)
- ZNF652 (zinc finger protein 652)
- KANSL1L (KAT8 regulatory NSL complex subunit 1 like)
- GEMIN8 (gem nuclear organelle associated protein 8)
- TPK1 (thiamin pyrophosphokinase 1)
- GTF3C5 (general transcription factor IIIC subunit 5)
- CCNO (cyclin O)
- MFSD11 (major facilitator superfamily domain containing 11)
- TOM1 (target of myb1 membrane trafficking protein)
- RBM4B (RNA binding motif protein 4B)
- GNB1L (G protein subunit beta 1 like)
- NDUFAF7 (NADH:ubiquinone oxidoreductase complex assembly factor 7)
- LNPEP (leucyl and cystinyl aminopeptidase)
- CUEDC1 (CUE domain containing 1)
- FANCC (FA complementation group C)
- ZBED1 (zinc finger BED-type containing 1)
- SERPINH1 (serpin family H member 1)
- NUP42 (nucleoporin 42)

Gene set: oxprenolol-3568
